# Hippocampal 5-Hydroxymethylcytosine Links Plasticity GSE77133 1

Organism: Mus musculus
Source: Enrichr library RNAseq Automatic GEO Signatures Mouse
Set type: genes differentially expressed between conditions of a GEO RNA-seq study

Up-regulated or higher (250):
Timm9, Nfkbia, Ddit4, Bcl2l1, Tob2, Ly6c1, Kbtbd11, Prmt2ip, Mertk, Paqr8, Klhl11, Arrdc2, Ssh1, Klf15, Kat5, Mlxip, Flii, Myl9, Taf9, Fn1, Fbxo10, Rps6kc1, Fam107a, Zfp948, Slx4,
Arhgap39, Abcb1a, Pdrg1, mt-Atp6, Bhlhe40, Znfx1, Plin4, Dio2, Mfap1a, Mast2, Rps12, Hspa1b, Srf, Usp42, GM43796, Pde7a, Plekhf1, Il1r1, Mgat4a, Kmt2a, Olfml2b, Foxo3, Tsc22d3, Ehd3, Gadd45b,
Per2, Gm10273, Sh3pxd2a, Src, Ctla2b, Crebbp, Maff, Nuak1, Mideas, Cbfa2t3, Nynrin, Trib1, Mrc1, Arid4a, Kdm6b, Arhgef4, Upf2, Med7, Ube2g2, Rtn4rl1, Kansl3, Abhd6, Rgs8, Mrtfa, Rpl10-ps1,
Herpud1, Nr4a1, Ptpdc1, Cep85, Ralgds, Net1, Egr4, Cdkn1a, Sdcbp2, Mcl1, Mt1, Top1, Cttnbp2nl, Rapgef1, Fos, Lrrc17, Gm7694, Gm20537, Sacs, Rai1, Sh3bp5, Utp14b, Ddi2, Usp8, Timp3,
Nlrp3, Il6ra, Kdm3a, Gpr161, Filip1l, Gpr17, Zbtb16, Mfsd2a, Pim3, Fastkd5, Sntb2, Neurod1, Irs2, Bcl10, Trib2, Lamc1, Banp, Nin, Sult1a1, Ubp1, Kdm7a, Jkamp, Spns2, Tvp23a, Otulinl,
Gjb6, Rapgef3, Irf2bp2, Marf1, Zmynd19, Fcrl2, Bsn, Ankrd27, Usp37, Golm1, Pdxk, Safb, Zfp189, Ptpn1, Pxdc1, Gm42420, Fam220a, Zbtb7a, Hmgxb4, Abl2, Gadd45g, Bcl6, Rlf, Arc, Spring1,
Lrrc8a, Capn2, Map3k4, Xdh, Dhx33, Errfi1, Kmt5a, Mtr, Myh9, Gm28439, Glul, Fkbp5, Adgra1, Rnf19a, Cerk, H2ac4, Fosb, Ip6k2, Hif3a, Gm11839, Dusp1, Luzp1, Ahnak, Crkl, Dlg5,
Adipor2, Spen, Ppp1r3g, B4galt5, Rps27rt, Gan, Smim3, TMEM28, Syvn1, Sgk1, Lmod1, Gpt2, Rilpl1, Lysmd1, Fzd4, Mat2a, Rnf40, Slmap, Tiparp, Lonrf3, Mtmr4, Htra1, Rad17, Fgfr3, Myh11,
Klf9, Ext2, Higd2a, Zbtb40, Casp8ap2, B3galt5, Dsp, Ccdc6, Setd1b, Zfp334, Osbpl6, Spsb1, Zbed3, Dnajb5, Mycl, Gpr68, F3, Bhlhe22, Egr1, Gm28036, Klf4, Snap29, Mamld1, Arhgef26, Sesn1,
Neurod2, Ppargc1b, Zbtb47, Mast4, Bptf, Kdm5b, Prdm2, Lrrc8c, Bid, Mxd4, Spty2d1, Gse1, Pdk4, Prdm8, Slc2a1, Arid5b, Slc25a25, Mfap3, Gm45234, Foxk1, Kcng3, Fmnl1, Otub2, Polr1b, Tnik

Down-regulated or lower (250):
Mrgprc2-ps, Kyat3, Mrpl10, Fbn1, Kcnv1, Rpl10-ps3, B3galt6, Arl8a, Srsf6, Styk1, Pcbp1, Nrde2, Mllt11, Tcea3, Htr2c, Slc16a6, Nr3c1, Filip1, Cox20, Nudt6, Lratd2, Hfe, Slc6a5, Gm2026, Cers4,
Ccdc7b, Mbd4, Cfap36, Tmem243, Dazap1, Cpa6, Abraxas1, Zfp36l2, Anapc11, Plaat1, Gm43517, Trmt13, Ap2s1, Slitrk2, Ass1, Vps11, Elapor2, Dennd1b, Gemin8, Acat1, Triqk, Ccdc80, Slc25a48, Odad1, Amn1,
Upb1, Wnt9a, Mtrnr2l7, Rfxank, Mapk8ip1, Tmed2, Snrpd2, Agbl5, Oasl2, Cyp4f13, Zfp277, Ces5a, Zfp141, Gm43540, Slc6a6, Rps27, Uqcc3, Atp5mc3, Cfap52, Flrt2, Mtif2, Alpk3, Ttc29, Crp, Spire2,
Rassf9, Trpv3, Stpg1, Gm38393, Tsr3, Rpl7a, Ipcef1, Rap2b, AU041133, Fam3a, Armc3, Prc1, Rpl10a, Fnbp4, Mid1ip1, Lcp2, Vamp8, Gm43960, Trim67, Mpc1, Tmc5, Atp6ap2, Zfp870, Hba-a2, Tia1,
A330044P14RIK, Grcc10, Clcn7, AI413582, Or51ab3, Sox13, Ubox5, Rtn4r, Zfp763, RP23-281F13.1, Ufl1, Yipf4, Cyren, Skint8, Opn4, H4c16, Mrpl28, Sdhc, GM21962, Gm8956, Gucy1a1, Cip2a, Nudt12, Fam111a, Taf5l,
AI593442, Arhgap27, Bsg, Fzd6, Rbks, Fnbp1l, Tmem91, Zfp641, Rtn4ip1, Sox9, Oaz2, Cldn5, Kif27, C130074G19Rik, Irag2, Gucy2e, GM17555, Far1, Lamtor1, Dpp10, Neurod6, Gm6793, Vps29, S100a16, Il17ra,
Maoa, Manea, Cd84, Pik3ap1, Cast, H1f4, Psme4, Snhg11, Fbxo32, Coxfa4, Myo5c, GM9747, Chil5, Gm10233, Gpr34, Ube2d1, Rps12-ps3, Anxa2, GM21750, Runx2, 2810459M11Rik, Tmsb15l, Gpr88, Lnpk, Mme,
Insig1, Atg10, Dab2, Bola3, Ppp6c, Slc71a2, Tmem198b, Bckdhb, Creb5, Farsa, Hunk, Trmt2b, Kcng4, H2ac6, 1110059G10Rik, Igfbp2, Micos13, Wdr17, Lipo3, Ssbp1, Arhgef19, Kcnj2, Dipk1c, Zfp182, Fcgr2b,
Traf3ip3, Eif4ebp1, Ankrd49, Zbtb12, Gm42785, Zfp36l1, Slc25a36, Ephb4, Gm15427, Frem1, Ntf3, Gm43191, Cfap54, Prkab1, Yipf1, Gm5403, Araf, Cirbp, Rhox4b, Prlr, Gbp4, Nup210l, Rprm, Gm15812, Pcdhga11,
Sf3b5, Hmgb2, mt-Nd1, Kdr, Abcb1b, Zc3h6, Srsf5, Trub2, Lrp2, Gm12286, Stap2, Tmem196, Egfl7, Arf1, P2ry12, Cd200r3, Slc2a12, Ephb3, 6820431F20Rik, Pcdhac1, Zfp934, BC051019, Ctnnal1, Tceal1, Oxsm

Study: GSE77133
